Organism: Homo sapiens
Source: Harmonizome dataset LINCS L1000 CMAP Chemical Perturbation Consensus Signatures
Set type: small molecule perturbation
Association: gene-small molecule associations by differential expression of gene following small molecule perturbation
Measurement: gene expression by L1000 assay

Increased expression (235):
RPL39L, FIS1, IGF2BP3, STEAP1B, TRMU, DDT, ACADS, HTN1, YEATS4, RBX1, TRPV6, PCBD1, MPG, AKR7A2, UQCR11, LGALS9, OGFOD3, ABCG2, HTN3, CT62, FBN2, HEMK1, DENND5B, POT1, PMF1,
MAGEA1, CD63, TUSC3, POLE2, MELK, NME3, HAUS7, METTL1, NDUFB2-AS1, GNG10, LMAN1L, HEATR3, ECI1, TAPBPL, RXYLT1, TBL2, IGFLR1, KIF18A, CENPN, TUBGCP3, SLC30A10, SMIM2, CYBC1, KNTC1, ZNF652,
BCL7B, PXMP2, ZNF770, TRIOBP, UBA3, FAM149B1, TMBIM4, CENPI, MTNAP1, POLH, CCL13, DPH5, MCRS1, ZWILCH, CNTLN, ESPN, TSR3, TRMT2B, KRABD4, ANTKMT, RBL1, PLA2G4A, ZNF154, PTCD1, GSTK1,
IRX4, OXLD1, TSFM, SFRP1, ARHGAP21, MDK, TMEM134, GPR37, KLF5, OLAH, GSTT2, CPLX2, LTBP4, LYRM1, TMEM186, FANCE, TASP1, MYL6, KIF23, PRKAG1, SNX24, ATF1, CBY1, HSPBAP1, KDM8,
FAAP24, NXT2, COPS6, HPRT1, CNPY3, LSM7, BIRC7, TAPT1, SKIC8, LPAR1, CCDC134, PRCP, EGFL7, AMD1, NDUFB2, FAM174C, COX11, HCK, PRIM1, PARD6A, SLCO1C1, COQ3, DSN1, GINS3, NUBP2,
ZNF426, PCCB, DSPP, SNUPN, TUBGCP5, ATPAF2, ARF5, CPEB1, NECAP2, ERAP2, HAUS5, ABCC10, SLC38A6, PSMB10, ORMDL2, TINF2, SHLD2, MORN1, LYRM2, TLR6, CASP8, OSGEPL1, RANBP17, MPI, PICK1,
GALT, NUP107, JMJD7, DUSP12, ZDHHC17, ADGRL3, ADAM3A, PDCL, SYCP2, AKT1, CDC7, AOC4P, MYEF2, SLC44A1, ZNF185, SECTM1, ADAMTSL4, NELFA, MPST, NDN, HSD17B8, CHAF1B, ZSCAN2, MMP11, IRAK4,
FERRY3, TUBBP5, VEZT, DHRS11, CYP2W1, EMID1, CYREN, CHMP6, C1GALT1C1, SRI, INKA2, THAP7, NME6, SFI1, CD1B, TPK1, SRPK2, NSMCE4A, FASTK, IREB2, MCM5, ZSCAN5A, PGGT1B, NCKAP1L, BCL2L10,
SMUG1, CDH22, ALDH1A2, OR7E24, CD28, GINS1, CHST11, PLP2, REPIN1, NAE1, DRAP1, PPIC, ROM1, NETO2, STOML1, CUL9, FN3KRP, PKD1L1-AS1, LAMTOR5, GPR20, SAYSD1, RBPJL, GPR45, PDE3A, LRCH3,
BUD23, BRCA2, WDR70, SOHLH2, NT5C, FAM32A, RFC4, ELP4, NIPSNAP2, TJAP1

Decreased expression (186):
WAC, MTDH, RPIA, SERPINE2, BIRC5, S100A13, REEP5, SYBU, BTF3P11, RNF103, PCK2, PABPC3, ATP1A1, SNRNP200, RORA, AKAP13, SLC7A5, GALNT10, DNTTIP2, CREB3L1, THY1, PTPN4, TUBG1, CCL20, SHOX,
TBC1D17, TNIP1, CEMIP2, KRT23, TRIM26, NIPAL3, JAK1, CCT8, SPTBN1, HDAC5, ZC3H13, PRRC2B, GMDS, NBR1, TATDN2, MEN1, DYRK1A, CHD7, NFE2L1, MYH7B, EGR3, TCP1, TULP4, NCDN, CTIF,
PARD3, MPZL1, PAPSS2, SMARCAL1, CCN2, CYTH2, RELA, FOSB, GAPVD1, CUL3, ANKRD12, UBR5, CEACAM5, TFE3, IQCE, PDZD8, RRP1B, ALDH7A1, AZIN1, RGS3, NUDT3, CCT7, LTBP1, RBCK1, SH2B2,
SUSD6, HYOU1, DIAPH2, BRPF1, ASB6, SF3B2, THBS1, TTC3, IMMT, ADIPOR2, COL1A2, SSBP3, PARVA, PPP6R1, IRF2BP1, SRPRA, SYNGR1, GYS1, SLC7A1, AARS1, NEBL, GPX3, DNAJB1, SEC14L1, MARCHF6,
UBE4A, YME1L1, POLR2K, PTDSS1, PYGB, FAM110B, FMO2, ZNF460, CLIC3, RASGRP3, LRP5, KCMF1, KLC2, FXR2, DHCR7, CARS1, DVL3, CNOT3, PREPL, SHROOM2, KLHL21, HTRA2, ASAP3, POSTN, BGN,
HSPA9, UBE2Q1, PRG3, EIF4G3, HGD, EGR1, SBF1, MYO1B, EEIG1, ZFAND5, CBLB, SEPTIN11, ATP13A2, HDLBP, GCLM, UPF1, COL4A1, HP, HUWE1, RIDA, SUPT6H, TEX261, DHPS, HAL, INTS8,
YARS1, BMPR2, ADARB1, LARP1, COL6A3, CCNA2, GNA14, CSNK1A1, ENG, TM9SF2, KDM4A, GADD45A, TRIM28, AGR2, RALBP1, LDHA, TRAK1, NPC1, ATF7IP, CPD, IRX5, CAMSAP1, RBM39, TMEM259, PTPN14,
GLUL, EPB41L2, ANP32E, RMND5A, RANBP10, IFITM1, PRDM2, FUT3, CD47, GPR35, HBB

Set: BRD-K64434200
